CPC006 OV7 6H-ku 0060648 trihydrochloride-10.0
Homo sapiens, Enrichr library LINCS L1000 Chem Pert

Set type: genes differentially expressed after treatment with a drug or compound
Resource: https://clue.io/

Up-regulated or higher (80):
- CLTB (clathrin light chain B)
- CR2 (complement C3d receptor 2)
- GNAI3 (G protein subunit alpha i3)
- BNIP3 (BCL2 interacting protein 3)
- ADGRL4 (adhesion G protein-coupled receptor L4)
- BAG3 (BAG cochaperone 3)
- ITGBL1 (integrin subunit beta like 1)
- CDKN1C (cyclin dependent kinase inhibitor 1C)
- FUT9 (fucosyltransferase 9)
- ITGB5 (integrin subunit beta 5)
- HSP90B1 (heat shock protein 90 beta family member 1)
- CDS2 (CDP-diacylglycerol synthase 2)
- KTN1 (kinectin 1)
- NOX4 (NADPH oxidase 4)
- ELAVL4 (ELAV like RNA binding protein 4)
- AKAP8 (A-kinase anchoring protein 8)
- CRTAP (cartilage associated protein)
- POU3F2 (POU class 3 homeobox 2)
- NPAS1 (neuronal PAS domain protein 1)
- TCP10L3 (t-complex 10 like 3 (pseudogene))
- PPFIBP1 (PPFIB scaffold protein 1)
- KRIT1 (KRIT1 ankyrin repeat containing)
- NEU2 (neuraminidase 2)
- CYP2E1 (cytochrome P450 family 2 subfamily E member 1)
- PTPRC (protein tyrosine phosphatase receptor type C)
- ZKSCAN4 (zinc finger with KRAB and SCAN domains 4)
- FCGR2C (Fc gamma receptor IIc (gene/pseudogene))
- HIGD2A (HIG1 hypoxia inducible domain family member 2A)
- KRT6A (keratin 6A)
- CEP104 (centrosomal protein 104)
- HUNK (hormonally up-regulated Neu-associated kinase)
- EPS8L1 (EPS8 signaling adaptor L1)
- SASH3 (SAM and SH3 domain containing 3)
- CDKN2A (cyclin dependent kinase inhibitor 2A)
- DTNA (dystrobrevin alpha)
- ATP6V0A1 (ATPase H+ transporting V0 subunit a1)
- COCH (cochlin)
- HLA-DPA1 (major histocompatibility complex, class II, DP alpha 1)
- LSM14A (LSM14A mRNA processing body assembly factor)
- FLJ42627 (uncharacterized LOC645644)
- DICER1 (dicer 1, ribonuclease III)
- NPBWR2 (neuropeptides B and W receptor 2)
- BCL7C (BAF chromatin remodeling complex subunit BCL7C)
- DNAAF2 (dynein axonemal assembly factor 2)
- HERC6 (HECT and RLD domain containing E3 ubiquitin protein ligase family member 6)
- STUM (stum, mechanosensory transduction mediator homolog)
- KCNK1 (potassium two pore domain channel subfamily K member 1)
- AHCYL2 (adenosylhomocysteinase like 2)
- TCF12 (transcription factor 12)
- NPHS2 (NPHS2 stomatin family member, podocin)
- HUS1 (HUS1 checkpoint clamp component)
- GPD2 (glycerol-3-phosphate dehydrogenase 2)
- ATG3 (autophagy related 3)
- CSN2 (casein beta)
- RPAIN (RPA interacting protein)
- HTR5A (5-hydroxytryptamine receptor 5A)
- ATXN2L (ataxin 2 like)
- TF (transferrin)
- RARB (retinoic acid receptor beta)
- HACL2 (2-hydroxyacyl-CoA lyase 2)
- HAVCR1 (hepatitis A virus cellular receptor 1)
- NPHS1 (NPHS1 adhesion molecule, nephrin)
- KIAA0040 (KIAA0040)
- NPY (neuropeptide Y)
- OPRM1 (opioid receptor mu 1)
- CIZ1 (CDKN1A interacting zinc finger protein 1)
- IGHM (immunoglobulin heavy constant mu)
- PMP22 (peripheral myelin protein 22)
- CHGA (chromogranin A)
- NFKBIB (NFKB inhibitor beta)
- HIGD1B (HIG1 hypoxia inducible domain family member 1B)
- CCP110 (centriolar coiled-coil protein 110)
- PNLIPRP2 (pancreatic lipase related protein 2 (gene/pseudogene))
- LEPR (leptin receptor)
- NPM1 (nucleophosmin 1)
- HSPH1 (heat shock protein family H (Hsp110) member 1)
- CALU (calumenin)
- KDM5B (lysine demethylase 5B)
- CLPTM1 (CLPTM1 regulator of GABA type A receptor forward trafficking)
- PHACTR1 (phosphatase and actin regulator 1)

Down-regulated or lower (88):
- ASAP3 (ArfGAP with SH3 domain, ankyrin repeat and PH domain 3)
- ADRB2 (adrenoceptor beta 2)
- FUBP1 (far upstream element binding protein 1)
- DSP (desmoplakin)
- PDE4DIP (phosphodiesterase 4D interacting protein)
- FAM149B1 (family with sequence similarity 149 member B1)
- FPGS (folylpolyglutamate synthase)
- UBE3C (ubiquitin protein ligase E3C)
- BMAL1 (basic helix-loop-helix ARNT like 1)
- CYLD (CYLD lysine 63 deubiquitinase)
- GNPDA1 (glucosamine-6-phosphate deaminase 1)
- KLHL21 (kelch like family member 21)
- ATP5PD (ATP synthase peripheral stalk subunit d)
- DUSP3 (dual specificity phosphatase 3)
- BCR (BCR activator of RhoGEF and GTPase)
- SPINK2 (serine peptidase inhibitor Kazal type 2)
- FBXW7 (F-box and WD repeat domain containing 7)
- NTRK3 (neurotrophic receptor tyrosine kinase 3)
- JMJD6 (jumonji domain containing 6, arginine demethylase and lysine hydroxylase)
- SCP2 (sterol carrier protein 2)
- LINC01565 (long independently transcribed non-coding RNA 1565)
- ALX3 (ALX homeobox 3)
- JADE2 (jade family PHD finger 2)
- FANCI (FA complementation group I)
- CROCC (ciliary rootlet coiled-coil, rootletin)
- ATXN7L1 (ataxin 7 like 1)
- C1orf159 (chromosome 1 open reading frame 159)
- ARHGAP35 (Rho GTPase activating protein 35)
- CACNB1 (calcium voltage-gated channel auxiliary subunit beta 1)
- FBXO11 (F-box protein 11)
- PRR15L (proline rich 15 like)
- ADM (adrenomedullin)
- RREB1 (ras responsive element binding protein 1)
- ADGRB3 (adhesion G protein-coupled receptor B3)
- NUS1P3 (NUS1 pseudogene 3)
- MYL9 (myosin light chain 9)
- CEP83 (centrosomal protein 83)
- ITSN1 (intersectin 1)
- AGO2 (argonaute RISC catalytic component 2)
- ITFG2 (integrin alpha FG-GAP repeat containing 2)
- CRNN (cornulin)
- BRCA2 (BRCA2 DNA repair associated)
- ASMT (acetylserotonin O-methyltransferase)
- AMMECR1 (AMMECR nuclear protein 1)
- DDX3X (DEAD-box helicase 3 X-linked)
- CREB1 (cAMP responsive element binding protein 1)
- ATF5 (activating transcription factor 5)
- FGFR2 (fibroblast growth factor receptor 2)
- PPP2R5A (protein phosphatase 2 regulatory subunit B'alpha)
- ABCE1 (ATP binding cassette subfamily E member 1)
- DDX19A (DEAD-box helicase 19A)
- HDGFL3 (HDGF like 3)
- EIF4A1 (eukaryotic translation initiation factor 4A1)
- GRIN1 (glutamate ionotropic receptor NMDA type subunit 1)
- CCL5 (C-C motif chemokine ligand 5)
- BTG3 (BTG anti-proliferation factor 3)
- EIF3M (eukaryotic translation initiation factor 3 subunit M)
- ASGR2 (asialoglycoprotein receptor 2)
- AKAP9 (A-kinase anchoring protein 9)
- XBP1 (X-box binding protein 1)
- RUVBL1 (RuvB like AAA ATPase 1)
- ATP6V0E1 (ATPase H+ transporting V0 subunit e1)
- ANXA11 (annexin A11)
- PHKG2 (phosphorylase kinase catalytic subunit gamma 2)
- KLHL26 (kelch like family member 26)
- ARAP2 (ArfGAP with RhoGAP domain, ankyrin repeat and PH domain 2)
- ELK4 (ETS transcription factor ELK4)
- PRPF18 (pre-mRNA processing factor 18)
- FEV (FEV transcription factor, ETS family member)
- CFLAR (CASP8 and FADD like apoptosis regulator)
- MAPKAPK2 (MAPK activated protein kinase 2)
- CDK12 (cyclin dependent kinase 12)
- RAB11FIP2 (RAB11 family interacting protein 2)
- CNOT4 (CCR4-NOT transcription complex subunit 4)
- ACTN4 (actinin alpha 4)
- GABRR2 (gamma-aminobutyric acid type A receptor subunit rho2)
- APOC4 (apolipoprotein C4)
- ARID4B (AT-rich interaction domain 4B)
- CALML5 (calmodulin like 5)
- AMIGO2 (adhesion molecule with Ig like domain 2)
- H3C8 (H3 clustered histone 8)
- ESS2 (ess-2 spliceosome associated protein)
- ASH1L (ASH1 like histone lysine methyltransferase)
- SLC38A6 (solute carrier family 38 member 6)
- CPNE6 (copine 6)
- ATP6V1D (ATPase H+ transporting V1 subunit D)
- C2CD2 (C2 calcium dependent domain containing 2)
- RECK (reversion inducing cysteine rich protein with kazal motifs)
